Cell-essential genes in SNU-1
Homo sapiens, BioGRID ORCS

To identify gene hits at an FDR < 0.05, ORCS estimated FDRs for the CERES Avana dataset using customized gold-standard positive and negative sets of genes. The custom positive set included genes essential in at least 90% of cell lines in both the CERES Avana dataset (PMID:29083409) and the 10 lines included in Bertomeu et al. (PMID:29038160). The custom negative set included genes essential in zero cell lines from one of the two datasets and in <=10% of the other dataset.

Cells: SNU-1 (Gastric Cancer Cell Line)
Setup: Timecourse, 21 Days
Phenotype: cell proliferation
Library: Avana (CRISPRn, knockout, Cas9)
Format: Pool, negative selection
Genes scored: 17670
Analysis: CERES
Hit criterion: Score.2 (FDR) < 0.05
Study: Meyers RM (2017), PMID 29083409

Hits (2210):
PSMB3 CCT3 TBC1D3C YARS1 PHF5A KPNB1 BUB3 RAN POLR2L RRM2 PSMB5 UTP4 SMU1 WDR82 SNRNP200 PSMA1 ANKLE2 CHAF1B SNRPD1 PRPF19 PSMD7 VCP SRSF2 PSMA6 RPL12
PSMA3 EEF2 DPAGT1 SNRPB WEE1 SF3B4 POLR2E YRDC ESPL1 RPS9 CDK7 NIP7 RNPC3 RNGTT RPL7 WDR43 ANAPC11 RPS11 POLD3 RUVBL2 PRPF8 ETF1 RPL37 ATP6V1B2 LSM2
AARS1 EIF2S1 MYC RPS20 KIF11 TARS1 RACK1 RPL23 EIF3CL DBR1 SNRPF LUC7L3 PSMA2 PAFAH1B1 POLR3A SF3A1 GINS2 PPWD1 DNM2 PSMB4 RFC2 AIRIM POLR3K CDC16 CCT4
BUD31 TRMT112 LRR1 SPC24 HEATR1 FARSB HNRNPK ARL2 CDIPT NEDD8 POLR3H WDR18 COPB1 RPL18 SF3A2 RUVBL1 SBDS ATP6V1F XAB2 CPSF4 ATP1A1 PUF60 MASTL NUDT21 VPS25
TXNL4A MRPL21 MCM5 NOP58 NSF BRF2 NUP93 CDCA8 NEDD1 PRPF31 DHX37 UTP15 SAE1 KRAS SNRPE CDC27 DHX8 CDC123 DONSON WBP11 PSMD4 INTS11 POLR2J MMS22L RRM1
DTYMK PELP1 TOP2A NCBP2 SS18L2 POLE2 POP5 PSMD14 DDB1 SEC13 METTL16 SF3B5 MAK16 AURKB THAP1 PCNA ATP6V0C RCC1 COPS6 COPA PWP2 POLR1C SARS1 RPS29 THOC7
SF1 COPS5 SNRPD2 U2AF1 SUPT6H FAU DDX49 SF3B3 RPL8 KARS1 RBM22 MVK DDX54 TRAPPC3 EXOSC8 RPS13 TUBB PSMB6 PLK1 NARS1 ALG11 INTS3 TANGO6 BUD23 U2AF2
RPS16 EIF3A PSMA5 ADSL RPL9 RPL11 TRRAP RRP12 CDC5L RPL4 CLNS1A GUK1 BIRC5 ELOB CHMP2A POLR2B NOP2 PSMD13 NOL10 DTL SMC2 LSM8 ZMAT2 NCAPG POLR2I
NUP85 RPP21 SNRNP70 PRPF6 RSL24D1 CARS1 OSGEP DCTN5 SOD1 DDX56 IMP4 PDRG1 SDE2 UBTF CLP1 SPOUT1 NCBP1 UTP20 TIMELESS TSR1 RPS15A CENPN POLR2A RPL14 XPO1
DHX33 DAD1 CDC45 CPSF1 MCM7 CHMP6 PRELID1 POLR2C HSPA9 WDR75 CWC22 GTF2B GGPS1 ATP6V1A CDC20 POLR2K TRNT1 SAP30BP CNOT3 UBL5 SUPV3L1 NUP43 DUT ZPR1 NCAPH2
LYRM4 TIMM10 CDK1 RPS27A TRAPPC11 UBA2 POLE QARS1 DDX55 SMG6 EIF1AD WDR5 ISCU COPB2 POLR2D EIF3I UBE2N RPS28 CDC23 PPP4C DNAJC17 ATP6V0B CDK9 RPL19 TBC1D3H
PRIM1 CAPZB ELP5 PRMT1 RSL1D1 TAF6 PRPF38A USP5 ACTL6A PDCD2 FOXD4 MDN1 SYS1 NDC80 PPP2R1A FBL RPS6 XRCC6 EIF3E RPA1 CHEK1 GEMIN5 TUT1 RPL27 CCND1
USP36 CENPK GTPBP4 MARS1 CRCP CSTF1 VARS1 SFPQ CCT2 ERH HNRNPH1 CHD4 ELL SUPT5H PELO PAK1IP1 SSRP1 YJU2 RPL10A HAUS1 MED11 SNU13 CPSF2 MTREX HDAC3
PSMA7 DNAJC9 RPL7A RAE1 TUBGCP2 PSMA4 HMGCS1 ARIH1 MRPL33 RPS3 AFG2B INTS9 ZNHIT2 BRIX1 CHMP4B NFS1 IPO11 MCM2 MED30 SRBD1 TRIAP1 PAXBP1 MIS18A PDCD11 RFC3
NUP133 RPAIN DYNC1H1 PGD POLR1A TTC27 PSMG4 PFDN2 RPL27A ATP2A2 PSMC5 TICRR SRSF3 MARS2 RPLP2 GPN1 NOP9 RABGGTA CDAN1 CNIH4 EFTUD2 RPL18A SLC2A1 TAF1C SNAPC5
SNRNP25 GEMIN6 IARS1 MTOR ORC6 MRPL18 DYNLRB1 SNRPG RPL24 CIAO1 RBM14 SNAPC2 PIK3C3 WDR3 RPL26 CFAP298 RPS17 GMPS GINS1 RPL32 RPL38 ISY1 POLD1 SRP54 SRP14
ZBTB11 UQCRC2 CSNK2B BUB1B DHDDS LRPPRC SUPT16H SSU72 PRPF38B SNW1 GPN3 HARS1 NAA50 YARS2 WDR7 MTBP TINF2 EIF4A1 EIF4A3 WDR55 GPN2 INTS4 MED8 IK ANAPC4
NDUFS5 NOC3L UBE2I UBE2M TRAPPC4 TNPO3 POLR2G RPL3 WDR77 NOP10 CHERP MRPS23 DDX41 TEDC1 MCM4 PRC1 AFG3L2 CKAP5 CIAO3 ECD TRAPPC1 EIF2B2 ILF2 RPS12 RPLP0
SLU7 ARMC7 SF3B1 SMC3 NOL9 SART3 PSMD3 FARS2 SNRNP35 RMP64 NACA MNAT1 TAMM41 IMP3 GAPDH WDR74 CDC7 LSM7 VARS2 RABGGTB ILF3 BYSL TARS2 TCP1 PHB1
SRSF7 CCT6A HNRNPC RBM25 UFD1 TXN CTCF GRWD1 RPS24 PPAN LONP1 EXOSC5 PRMT5 INTS1 SYMPK SASS6 MRPL53 POLR3B LTO1 PPP6C NRDE2 GPS1 NELFB MRPS6 H2BC11
NMNAT1 CMTR1 FNTB NUP205 EXOSC4 ZMAT5 RPP40 GTF2A2 RTTN EIF5 SMG1 MED6 BANF1 RANGAP1 EIF3D RBM28 ATL2 NPLOC4 COPS3 TFRC NOL6 RPS14 CCT5 MTPAP NXF1
DDX10 YKT6 RPS19 MAGOH SNRPA1 SHQ1 NCAPD3 TBCB UROD EIF3M TAF1B DDX47 AHCY CDK4 TTK EMC3 CHCHD4 DCLRE1B RPS18 PMPCB DDX42 EIF2B3 CHAF1A HAUS5 SNAPC1
GTF3A TONSL WARS1 TRPM7 EARS2 POLR1B ANAPC2 SARS2 SEH1L URB1 LARS2 ABCE1 RBM19 RACGAP1 SLC7A6OS SRSF1 MED4 RPL35 CDC42 ELP6 NMD3 CENATAC PHB2 TPI1 WDHD1
WDR70 SEC61A1 MSTO1 ANKRD20A2P VMA22 PLK4 RPL13 USPL1 DYNC1I2 PRPF4 POLR3E RPL37A RPL36 EIF3G WDR12 PPP2CA CCNH TBCA HSPA5 SNAP23 PAM16 TUBGCP4 HSPE1 SNRNP40 CENPW
CHMP5 DOHH PKM EMC7 IPO7 UBE2L3 MRPL43 TOMM22 RBM8A MRPS14 RTCB SRRT RPL17 SPC25 RBM17 PPP1R10 RPAP1 DDX24 DCTN6 NHP2 UBR4 MRPL15 BMS1 RAD9A DMAP1
KRABD5 CRNKL1 HNRNPL NHLRC2 CYCS EIF2B1 NMT1 PMPCA XRN2 IARS2 NOC4L MAD2L2 CLTC EIF3B GARS1 EPRS1 KANSL3 NUTF2 POLR1E AHCTF1 HYOU1 RBBP5 SBNO1 INCENP POLA2
IPO13 PLRG1 ATP6V1E1 UBA3 PSMD6 CTPS1 SRSF11 NUP160 UMPS POLR1F PPAT TOP3A MAU2 SF3B2 EXOSC10 PSMC3 SDHD UTP18 NAT10 NVL KIF23 TUBA1C DDX5 SNAPC3 AP2M1
CHORDC1 PPP1R8 NUS1 INTS5 MCM3AP SNRPC MIS18BP1 MRPL39 TUBGCP5 TAF2 ZNF217 PFDN6 NRBP1 NAA35 MRPL57 DHPS MRPL10 POLR3F AURKA NAA15 CDC37 SPCS3 MCM6 GNL2 PCF11
PMF1 CDT1 DHX15 BCS1L TRAPPC8 DARS1 SLC39A7 TMA16 BRD4 TIMM17A SDHB CTDP1 POLR2F DNM1L TBCD SYF2 DDX51 SRRM1 GSPT1 PSMD2 COA7 RPA3 UAP1 MOCS3 TOP1
SART1 ABCF1 LSM6 ERCC2 EP400 TBCC NOP16 ELP3 FCF1 EXOSC2 LETM1 RPL31 CTNNBL1 PRELID3B INTS8 RBM39 CCNA2 RRS1 RNMT XRN1 MED17 HARS2 ZNF492 DHODH PABPN1
RPL23A IPO9 IMPDH2 PRPF40A PPA1 RPS15 PPP2R3C DDX23 MFAP1 SNRNP27 TARDBP CDK2 CPSF3 FARSA MRPL12 NUP214 NCAPG2 MRPS24 HAUS4 COASY JAZF1 LSM3 GTF2H4 LSM4 RPS25
VIRMA NOL8 MRPL45 PLA2G10 MRPL4 COPS8 HINFP COPG1 PCBP1 NAPA NFYC ALG2 UQCRH PREB MRTO4 CIAO2B NLE1 TSEN54 SNRPD3 RAD21 TRAIP NIFK RPL5 RMI1 MRPS35
BORA ZC3H18 GINS3 SON KRI1 INTS7 CYC1 RPP30 GTF2E1 TMED7 KRR1 RBBP6 UPF2 COG3 CUL1 BCLAF1 GINS4 DHFR RAB10 ACTR6 RPF2 H3C15 RARS2 ARCN1 AARS2
SENP6 POLD2 SPDL1 EIF3H TAF7 PPP1R2 VPS28 PCBP2 NRF1 ESS2 SFSWAP RPL15 PPP1R11 RPA2 RPS23 MRPL55 RFC5 DDX6 MPHOSPH10 NAE1 GNB1L METTL3 GMPPB POTEG UTP23
ZC3H8 MAT2A ANAPC5 TPX2 RPS8 H2BC13 HSPD1 THOC3 TAF5 ACIN1 PSMB2 ZNF830 PRORP PGS1 ATIC EBNA1BP2 COPZ1 SCFD1 KIN CSE1L PNPT1 VPS51 TUBG1 NOP56 NSA2
RRP1 SNF8 SACM1L LSG1 POP1 SF3A3 PSMC2 PPARGC1B CINP PCID2 RFT1 SNIP1 STIL MRPL17 NUDC VHL MRPL14 URM1 TELO2 TOMM40 EEF1A1 VMA12 PPIL1 NDOR1 DPH3
HMGCR RPP14 WNK1 MED22 MRPL49 SAP18 POLR1H PRPF3 GET3 NUF2 BRF1 GNL3 PSMD11 CDC6 MRPS21 DDX20 ATP6V1G1 OR4F4 DNAAF10 RBBP4 GOSR2 DCTN2 SRCAP RRN3 CIAPIN1
FPGS PFDN1 SRP72 PFAS DNAJA3 COX15 MVD DNAJC8 RBBP8 LARS1 MDM2 CDC73 ORC1 PDAP1 EIF5A METTL14 MRPS10 RPIA BANP MCMBP MRGBP U2SURP COX7C HNRNPM MRPS34
KTI12 EIF4G2 MRPS22 STX5 ATP6V1C1 UXS1 YEATS4 SDHA EEF1G ALG1 ARHGEF7 RCOR1 RPS3A OIP5 PSMC4 TMX2 FAF2 GTF3C6 EIF4B SPATA31A6 RBM48 NSMCE1 SKIC8 UPF1 FMC1-LUC7L2
PTPN23 PMVK TBL3 SCAP INTS14 PTPA MCM3 ZNHIT3 CCT8 MRPS16 SURF6 TP53RK DNAJC11 SMC4 RIOK1 BOP1 CHCHD1 NOL7 CPOX AFG2A SETD1A NKAPD1 MRPS9 DARS2 DAZAP1
PI4KA UTP3 EIF4G1 PAICS CEP43 TRAPPC5 PES1 NUP155 TERF2 SEC16A SOD2 EXOSC6 AQP7 MRPL32 AQR NAMPT UBE2D3 MEPCE TFB2M COPE YPEL5 NCAPD2 NOB1 RPE TMEM258
INTS6 SPDYE2 TTC4 GTF2E2 ATP5F1E TIPIN PABPC1 VPS13D EIF4E ATP1B3 ECT2 VPS18 RBM18 ALDOA PSMC6 DHX16 RPAP3 IFITM3 CDCA3 CTU2 ELP1 DAP3 CFDP1 GALP PDCD6
SMC5 UBE2C ELAC2 NUP88 ST20-MTHFS RCL1 RPAP2 ZNF574 H2BC4 DENR CACTIN TFIP11 PTBP1 ZNF253 WDR46 EXOC3 CCNB1 INTS15 EIF6 KRTAP5-7 DDOST ATP5F1B MLST8 NDUFB3 PYROXD1
SMN2 HAUS6 GTF2A1 POLR3C TSG101 MRPL28 NSMCE3 TFAM HMGN2 COPS4 RNPS1 NUP62 LTV1 SUGP1 SDHC RPLP1 TIMM44 HNRNPU NDUFAB1 ADRM1 EXOSC7 MRPL23 ATP6V1H URI1 COX6B1
NDC1 MRPL34 ISCA2 GART EIF1 AP2S1 CEBPZ QRSL1 CTR9 WRN MRPS11 MRPL16 MRPS2 RPN1 PRKRIP1 HAUS8 PAGR1 PAXIP1 COPS2 COX6C ICE1 TUBE1 ARFRP1 DDX11 TPR
GFM1 RPP25L DDX18 ALG14 TAF10 HAMP RPTOR YAE1 UBR5 VPS33A MRPL35 NDUFA11 NUBP1 HYPK CUL2 HAUS3 RPS5 WDR73 SEC61G ROMO1 MED18 GRPEL1 MAD2L1BP FAM86B1 ATR
XPO5 MRPL20 RPS2 NOP14 TSEN34 POLR2H UROS SKA3 PSMD1 TMED2 PSMG3 RPL36AL HSCB UQCRB MRPS25 NOL11 UBA52 PPIE PPP1R7 IFITM2 ESF1 SUGT1 VMP1 DDX27 TPT1
NELFA UQCRFS1 CDK11A STRAP MRPS27 SLC35B1 DSN1 CCNK CEP131 MICOS10 GOLGA8K ANAPC13 SMG5 MED7 PPIL4 PSMD12 NOL12 MTG2 ZNF559 RPL34 SF3B6 NUBP2 YEATS2 THG1L RPL6
MRPS12 MRPL13 SPDYE1 CAD KANSL1 ACTR2 HIRA RIOK2 MRPL41 MRPS18B PSMC1 RAD17 H2BC14 USP7 GTF3C2 PTCD3 MCRS1 RRP15 MMS19 SNAPC4 MAPK14 ZWINT AK6 NAA25 NDUFB4
TAF8 UBIAD1 EIF3F FBXO5 TOPBP1 CWC25 GPHRA TTI1 ADAT2 ATP5MF THOC1 COX5B ATP5ME SLC7A1 LSM5 RAD51D GTF3C4 VPS41 PHAX UTP25 TWNK SLC7A5 TEX10 TRIP13 THOC5
NIPBL TXNL4B SNUPN PWP1 SSBP1 MED21 RARS1 TTI2 SNRPA NDUFB6 EWSR1 BARD1 NDUFA8 CDC40 FAM25G ARMC5 LINC03124 POLG MTHFD1 GLRX5 METAP2 MRPS7 LRRC37A3 GEMIN7 NSUN4
COA6 KIF18B GBF1 CENPA SOX9 RPUSD4 DR1 COXFA4 ACTB GEMIN4 OR2T5 USP8 TTC1 729574 MRPL54 SRFBP1 FDXR TSFM RBMXL1 CNOT1 NCAPH MTG1 THAP11 PSD4 UBAP1
FAM32A KCMF1 CRLS1 DNLZ DNAJB6 OTOP1 UTP11 LTB4R2 PGAM1 OGDH GLMN MRPL46 ADSS2 CSNK1A1 MIS12 ELP2 LCE1C YAP1 TUBGCP3 NDUFA6 PTPMT1 KAT8 RUMY2 TOMM20 POP7
CHTF8 EIF2B4 SLC25A3 HSPE1-MOB4 TMED10 USP17L5 PAF1 CXXC1 IPPK COG2 FEN1 CENPT GTF2H2C YBX1 NDUFS2 KRTAP4-2 GADD45GIP1 MRPL51 CMPK1 H2AC20 NUP107 ACOT12 BRD8 ZNHIT6 COX5A
RGPD6 MED9 INTS2 METTL17 MRPL27 MYBL2 NDUFB9 ZNF816-ZNF321P EXOC1 ACTR10 XRCC5 EXOSC1 KDM8 INS CPSF6 CHKA KNTC1 HEMK2 EMC1 TRNAU1AP RAD51 POT1 KIF18A ISG20L2 PDGFRA
NUP153 GFPT1 SERF2 MRPL47 RBM33 ANKRD49 SKP1 ZNF692 EEF2KMT CDK12 DIS3 NDUFS1 SGO1 SRP68 CENPH NUP98 ATF4 TSPYL5 LENG8 UQCRC1 SMNDC1 RPS19BP1 TUBD1 TUBB3 SLC25A26
TPP2 GFER NOC2L ACTR8 KIF14 PPIL2 PGM3 PIK3R4 NOTCH2NLA BUB1 MRPS31 EXOC5 PCYT1A CRIPTO FTSJ3 STX18 MRPL2 EXOSC3 TGFB1I1 PSMB1 MRPS26 MED26 PRPF39 SEM1 FDPS
TCOF1 ZCCHC9 PKMYT1 TIMM9 WDR26 TEDC2 MTERF4 INTS12 GLE1 NDUFAF3 GRSF1 MED20 LAMTOR4 TICAM2 GTF2H1 COX4I1 CCP110 GGTLC2 TOE1 USP37 ACTR1A ARGLU1 H2BC15 NDUFA2 FXN
BDP1 SMARCB1 PTCD1 SERBP1 BCAS2 SLC4A7 NUCB1 MRPL30 SUMO2 MRPL36 RPF1 NSMCE4A EFL1 NOPCHAP1 TTF2 MRPS18A POLR1G MRPL3 PNKP KDM2A PSMD8 FECH TXNRD1 RABIF FZR1
RPL30 PDCD5 HGS AGAP5 GNPNAT1 TRAF7 ZNG1C ANAPC1 XRCC3 ZNG1B SPCS2 ZW10 MRPL58 STT3B PPY SDAD1 RPN2 GTF3C1 LCMT1 MRPS5 MIPEP AGAP6 DDX59 MYBBP1A RRP9
KLC2 SIN3A NUDCD3 CCDC174 PRDM10 OSTC SRRM2 RTF2 UQCRQ TFDP1 ALG1L1P URB2 YTHDC1 TBP RNF20 H3C13 MRPL37 NELFCD INTS10 ATP5F1A NOP53 SDC1 GET1 WDR24 SRP19
FASTKD5 PPIA ATP5F1D GTF2H3 ZCRB1 PNISR GJA3 PSMB7 DDX21 NPM1 RFFL COG4 ORC5 TUBB8 RTRAF PET117 NFYB MRPL38 SNRNP48 BRCA2 C9orf78 ZNF254 RPL28 RBM42 NDUFS8
PDPK1 DCTN4 HECTD1 H2AX COX19 OPA1 TRA2B REV1 PPCDC CHMP1A EP300 YJU2B NSL1 KLHL11 AKIRIN2 NDUFB10 TIMM13 DHX36 TBCE H3-3A SMG7 ARID3A NUDT4 AASDHPPT KAT5
TRMT5 NDUFB7 MRPL19 SGF29 DICER1 RCC1L OR1D2 RPL7L1 TRUB2 ZNF207 GRB2 MAP3K2 PPP1R15B CCDC59 BRCA1 H2AZ1 HJURP POLR3D TSEN2 INO80B PTDSS1 CFAP20 OR2T3 MED19 RPS27
RPS7 CLSPN C19orf53 HSPA14 OR7A17 CCDC86 POGZ RHOQ EMC2 RINT1 POLG2 ALYREF NAPG ETFB BNIP1 SPRTN TRERF1 COX10 CYS1 MRPL9 PDE4DIP BAP1 POC1A SDHAF2 SCAF1
ATRIP OR1J1 ACLY DHX9 CARS2 H1-4 DNAJC13 YY1 POLRMT COX18 ZBTB17 RFK REV3L NDUFA9 CWC27 TADA2A H2BC3 OR5K2 RPL17-C18orf32 PPAN-P2RY11 MRPL50 CFD CHGA MTERF3 CNN2
XRCC2 H2BC6 GOLGA6L10 POU5F1B AAAS MAD2L1 PPA2 THOC6 SUPT4H1 ADNP TAF1A NBEAL1 ATP5PB FBXW11 CCDC144A DOLK COX11 MBTPS1 CEP192 RBAK-RBAKDN GSTT2B PRPF18 SMC6 AATF ZNF511
PLEKHN1 ARPC4 RTF1 ATP6V1D CUL3 MRPL40 NPIPA1 ALAD CSTF3 CENPP ZFR COA5 H2BC21 PSG8 TIMM23 SOX10 ZNF236 GOLGA6A CCNC NUCLEOLIN FGF10 DDX1 MRE11 GATAD2A RPSA
NDE1 TTC14 ZNF407 CDCA5 MED28 SLC7A8 CHMP3 SARNP DCPS SRF FIP1L1 AP3B1 BCL2L1 HMBS COX17 CYP2A13 DDX52 THAP12 NDUFS7 MRPL48 INTS13 CENPE NDUFS3 MRPS17 EXOC4
ATP5F1C SET H2AC12 GRAMD1A USP39 OR8D1 TUBGCP6 TSSK4 TRMT61A DLG1 PPP4R2 WDR48 SRSF10 RNF40 OR51E1 NDUFB2 OR6F1 DNTTIP2 RFC4 WDR25 LSM10 TUBA1B DIDO1 TBC1D3B ZFP69B
PFDN5 NASP KRTAP10-9 DDX19B KANSL2 ZBTB35 BECN1 ZNF728 SEPHS2 IYD SSBP3 MRPS28 TPRKB LDB1 RRAGA TRIM49C PPP6R3 SLC25A10 NPAT PYM1 SLC20A1 NAF1 HSPA8 RPUSD3 TSLIG3B
AURKAIP1 UBC MZT1 MDM4 CHTOP TRIM37 PRKRA PISD C1D EDC4 PFN1 C1QBP EPN3 CBX1 NDUFC2 RNF4 H2AC13 SLC39A5 MYO1H CADM4 CCDC9 CLPS TGS1 DEF8 RPS10
TADA3 FNTA RPL41 DPY19L2 VPS45 NDUFA10 BRAT1 SRSF6 NUP35 FOXD4L6 C3orf38 DCTN3 ERAL1 EIF2B5 EEF1B2 LIPT1 ERCC3 SETDB1 EMC4 FNBP4 LENG1 SLC35G6 RPL22L1 BUD13 CPNE7
SCO1 ELOA DNAAF5 NDUFB8 RRP36 MAP2K5 CD2BP2 GABPA UTP6 CWF19L2 FOXL2 AAMP GATC GTF3C5 PTMA TSC22D2 DDX28 MTRNR2L1 E2F6 LRRC37B PPRC1 VPS72 SGSM2 DIMT1 NDUFA5
SRD5A3 MST1 RPL13A PSME1 KRTAP5-2 ZBTB7A PNN GOLGA8R ZFP90 GCN1 TMSB10 KRT10 TLN1 PARS2 RBM4 CDK10 CAND1 MRPL22 IPO5 HSD17B12 OR1E2 SLX1A UQCR10 ORC3 ZNF335
GTF2F2 GCSH NDUFAF8 WARS2 SLC3A2 TAF12 MRPL42 FDX1 BTBD9 UCHL5 NGDN CCSAP C16orf86 PIGB PSTK TRMT10C BTAF1 NOLC1 RAC1 KIFC2 E4F1 MED1 EGLN1 OR7D4 LSM12
ABT1 FBLIM1 OXA1L WTAP KCNC3 ESPN ARF4 DDI2 GTF3C3 PRAMEF17 NBAS SSB PPM1E CCNL1 NDUFV2 MRPS18C LAMTOR2 CPAP ARPC3 TFB1M MRPS30 DUSP4 NBPF11 DCTN1 OR11H1
WDR33 CEP152 ANKRD11 FOXRED1 STAT5A EIF3L BCCIP GOLGA6L1 PRR12 CCT7 PLEKHG3 STARD7 DNTTIP1 UNC45A CIT H3C1 NDUFAF7 WSCD2 LIAS ZFC3H1 COG8 ZNG1E HYLS1 EXOSC9 ACTR1B
EED CBLL1 CEP85 TAF13 COQ4 H2AC8 CEP97 RNF8 PPP1CB CAMLG PEX26 H2AC4 NGRN BOD1L1 NOM1 BRD2 TRAF2 H2AC18 GTPBP10 SLC38A2 USP17L12 OR8A1 TRMT1 LAMTOR3 ELP4
RANBP3 MRM3 DLD HOXA11 WBP1 ZEB1 NDUFAF1 GABPB1 MRPL44 COG7 POP4 HCRTR1 ABCB10 NDUFA3 ZNF284 PRRC2A LPA MCL1 DLST OVOL2 OTX1 CUL7 SPTLC1 SLC16A1 WDR83
NEK2 CMKLR1 C12orf56 HNRNPA2B1 HEATR3 PTP4A1 CCDC144NL ZNF622 DPH1 KCTD10 SINHCAF CDC26 STRN MRPL1 ZNF506 SRP9 GATB COA3 MICALL1 IGSF3 SMARCA5 SKP2 ADAT3 MAEA WHAMM
OR8K1 ZWILCH CS RANBP2 QRICH1 LSM11 SYT1 POLE3 SEC63 TRIT1 WDR83OS NPEPPS TUBA3D NFRKB UBE2Z RICTOR LCE1B RSRC2 UBALD1 BTF3 DOCK7 RNASEH2C CNOT2 SLC9B1 GTF2H2
SEPHS1 FRG2 NBPF3 PFDN4 ZNF468 DRAP1 C19orf25 PAK2 VEZT MT2A TIMM29 NPIPB5 TM2D2 CNOT9 TMEM184A PDE12 CCAR1 CTAGE1 NPIPA5 MYADM BRIP1 PDCD7 CLASRP ELOA3BP RNF123
ZNF273 MTRNR2L6 VPS16 CEP135 DHFR2 AP1G1 ERVW-1 PAPOLA SRPRB IDH3A INPP5K RPS21 GPI CYP4F11 ZNF442 TRIM28 ABHD11 PRAMEF6 OR2T29 OGFR ABCG1 PC PCNX3 PHF12 ESCO2
SAMD4B RAB11A FKBP3 NOS1AP MRPL24 PLGLB2 DDX19A EAF1 VPS37A GTF2I USE1 EGLN2 SAMM50 TNNT1 ATP5PO ZNF85 PDCD6IP TFG GOLGA6L6 ICMT PTTG1 USP10 CCDC106 MTRNR2L8 UQCC1
CHMP7 OR4C6 MFN2 CENPL KDM1A TEN1 TMEM150A ZNF676 OR7A10 ATXN7L3 ZNF382 CTU1 OR51I2 WAC TRMT6 OLFML3 PGPEP1 SUDS3 PPIH MAPKAP1 CCDC78 GNB2 ATP5MG ICE2 WDR62
STYXL2 RGP1 HSD11B1L CCDC74B RARRES2 RAD1 GLTPD2 MANF TUBB4B TMED8 MIIP SCO2 HCN2 ZNF714 SCAF4 EMC6 UGP2 HIKESHI EEF1E1 ATP5PF ASB4 TEFM ZSCAN20 KCNJ4 DYNLL1
RNF14 ZNF14 ASH2L TPTE2 SEPSECS ABCD4 SH3RF2 TCERG1 NUP188 LDLR PNO1 AP1M1 VWA1 YPEL1 H2BC17 TLX1NB HS6ST3 SNRPB2 H2BC12 EIF5B FLOT1 HOXD13 TERF1 PRAMEF5 SGPP1
COX6A1 DDTL ZBTB39 DPH2 DHX38 FMO1 SRPRA SLC25A25 XRCC1 ANKS6
